L-368899
Homo sapiens, Enrichr library LINCS L1000 Chem Pert Consensus Sigs

Set type: genes differentially expressed after treatment with a drug or compound
Resource: https://maayanlab.cloud/sigcom-lincs/#/Download

Up-regulated or higher (247):
AACS, ACAT2, ACSL3, AEBP1, AHNAK2, AKR1B10, AKR1C2, ALDOC, ALOX5, ANOS1, APH1A, AQP3, ARB2A, ARMCX2, ASCL1, ATP2A2, AUTS2, BUB3, C1R, C1S, CALCA, CASP2, CD79A, CD81, CDH1,
CDH2, CDK5R1, CEACAM5, CELSR2, CEMIP, CFB, CFD, CH25H, CHAC1, CHD7, CHEK1, CHPT1, CHRDL1, CLCA2, CLDN1, CLIC3, CNN3, COCH, COMP, COQ8A, CORO1A, CRCT1, CRISPLD2, CRNN, CSTB,
CTSZ, CXCL1, CXCL12, CXCL13, CYP51A1, CYTL1, DBI, DHCR24, DHCR7, DSC3, DUOX2, E2F8, EBP, EHMT2, EIF1AY, EIF5B, EPHX3, ERG28, ERLIN2, ERMP1, ESD, FABP7, FADS1, FADS2, FASN,
FBXO11, FDFT1, FDPS, FGFBP1, FGG, FKBP9, FUT8, GALNT3, GAS6, GOLGA8A, GPX2, GREB1, GRK5, GRN, HACD3, HBS1L, HEBP2, HIBCH, HMGB1, HMGCS1, HOMER1, HSD17B7, HSPA2, HSPG2, IDI1,
IFITM1, IGFBP4, IGFBP5, IGHMBP2, INHBB, INSIG1, IRS1, IRX5, ITGAV, KLK11, KRT13, KRT6A, LBH, LDLR, LRP8, LSM5, LSS, LTBP2, LUM, LY6D, MAD1L1, MALL, MAN2A1, MARCKS, MARCKSL1,
MATN2, MCCC2, MCM10, MCM4, MCM6, MMP3, MSMO1, MSRB2, MXRA5, MYH10, MYL9, NAMPT, NBL1, NCAM1, NEBL, NOTCH3, NOX1, NPC2, NPTXR, NSDHL, NSG1, NTS, OLFM1, OLFML2B, OLFML3,
PBX2, PBX3, PCNA, PCP4, PCSK1, PCYOX1, PDCD4, PEBP1, PHACTR4, PHF20, PI3, PIK3R1, PIP, PLK2, PLSCR3, PLVAP, PNISR, POLR2I, POU2AF1, PPP2R5E, PRKDC, PSPH, PTGES, PTPRD, RAP2A,
RFC2, RND3, RPS4Y1, RTN3, RUBCNL, SATB2, SC5D, SCD, SCEL, SCUBE2, SEMA3C, SERPINB3, SERPINB4, SERPING1, SLC16A2, SLC19A2, SLC39A4, SMARCA1, SMC3, SORD, SORL1, SOX11, SPARCL1, SPC25, SPINT2,
SPRR1A, SPRR3, SPTAN1, SPTBN1, SQLE, SRD5A1, SRPX, SST, STATH, STC1, STK26, SUSD6, SVIL, TARDBP, TBC1D4, TCL1A, TECR, TENM4, TGM1, THBD, TLE5, TM7SF2, TMEM97, TMPRSS11E, TNC,
TPD52L1, TRIM22, TRIM29, TSPAN13, TSPYL5, TTC39A, TUBA4A, TXNDC9, UCP2, USP48, VAMP1, VSNL1, WASHC4, WDTC1, WWC3, ZC3HAV1, ZCCHC14, ZIC1, ZMIZ1, ZMYM2, ZNF165, ZNF91

Down-regulated or lower (249):
ABCA8, ABCG1, ADAM28, ADAMTS1, ADGRE2, ADIRF, ADM, ADRB2, AHR, AKAP1, AKAP12, ALDOB, ALOX5AP, AMIGO2, ANPEP, ANXA1, ANXA5, APOBEC3G, AQP9, ARNT2, ASRGL1, ATF3, ATP10D, ATXN1, BBS4,
BCL2A1, BCL2L1, BEX1, BFAR, BIN2, BIRC2, BIRC3, BLNK, C4BPA, C5AR1, CA2, CA9, CAPN2, CARD10, CASP1, CASP4, CCNB1IP1, CCR1, CCR2, CCR5, CD34, CD58, CD69, CD86, CD99,
CDC14B, CDC20, CDC42EP3, CDKN2C, CFI, CGRRF1, CIAO3, CLDND1, CLEC4A, CLEC5A, COLEC12, CORO1C, CRYL1, CSTA, CTSC, CXCL10, DAP, DAPK1, DCK, DCUN1D4, DEGS1, DENND1B, DEPP1, DLC1, DNAJA3,
DOCK10, DPP4, DR1, ECI2, EFNA1, EGR2, EMP1, EMX2, ENG, EPS8, ETNK1, EVI2A, EXPH5, F13A1, FAM13A, FBP1, FGL2, FN1, FPR3, FRY, FSD1, FXYD2, GABRP, GATM, GIMAP4,
GIMAP6, GLIPR1, GNAQ, GNG10, GPR171, GPR65, GPX1, GRAMD1C, GRB7, GTPBP8, GUCY1A1, GZMB, HBB, HBD, HEY1, HILPDA, HLA-DMB, HLA-DRB1, HLF, HOPX, HOXB2, HOXB6, HOXB7, HOXC6, HPGDS,
IFI27, IFI44, IFI44L, IFT88, IL17RB, ISCA1, ISG15, IVNS1ABP, JMJD6, KAT2B, KLF9, KLRB1, KMO, KRT18, KRT7, LGALS1, LGALS2, LILRB4, LIMA1, LMO2, LPAR1, LPL, LPXN, LTF, LY75,
MAGEA1, MAGEA3, MAGEA6, MAGEB2, MAOB, MCOLN1, MECOM, MITF, MKNK1, MS4A4A, MSLN, MT1E, MT1F, MT1G, MTMR11, MYRF, NCALD, NCF2, NFATC3, NFE2, NPR3, NUP85, NVL, OLFML1, OXA1L,
P2RX4, P2RY14, P3H2, P4HTM, PCK1, PCSK6, PCTP, PDGFC, PFKP, PLCB1, PLEKHA1, PMM2, PROM1, PTGER2, PTGER4, PTGS2, PTPN3, PTPRN2, PUDP, RAB11FIP3, RAD23B, RCBTB2, RHOC, RNASE1, RNASE6,
RRAS2, RTP4, S100A8, S100A9, SAMSN1, SCGB1D2, SCGB2A1, SCGB2A2, SDC4, SEC13, SELL, SERPINA1, SERPINB6, SETD5, SFTPB, SLC16A1, SLC3A1, SLC4A4, SLFN12, SNRPB, SPINK2, SRGN, STXBP2, TBXA2R, TCEAL9,
TEX10, TFEC, TFPI, TJP2, TLR4, TMC5, TMPRSS3, TMT1A, TOX3, TPPP3, TSPAN7, UBE3C, USP3, VDAC1, VNN1, WDR45B, WLS, ZBTB20, ZDHHC11, ZNF211, ZNF264, ZNF266, ZNF586, ZNF83
